Organism: Mus musculus
Source: Enrichr library RNAseq Automatic GEO Signatures Mouse
Set type: genes differentially expressed between conditions of a GEO RNA-seq study

Up-regulated or higher (250):
Cpt1c, Dnase1, Stfa3, Ddr1, Lrpap1, Fbxw10, Zfp580, Asb4, Mical2, Xkr6, Tsc22d1, Atp6v0d2, Amz1, Gm2163, Arnt2, Spats2, Nkain1, Akr1b8, Plet1, mt-Nd4l, Hip1, Rab15, Edaradd, Synpo, Bcl2a1a,
Epas1, GM43796, Ffar4, Gm9134, Chd5, Dcbld1, Flvcr2, Bahcc1, Entrep1, Col18a1, Fabp7, Msr1, Fzd1, Rpl12-ps1, Xlr3b, Arhgap39, Kazn, Plekha7, Il11ra1, Eno1b, Abcc8, Igfbp5, Slc9a5, Slamf9, Nptxr,
Clcf1, Tmtc2, Itgax, Ndn, Perm1, Dact2, Tmem181b-ps, Cyp2e1, Oit3, Sack1h, Fzd8, Zfp182, Gm13246, Plxdc1, Atp9a, Ahnak2, Gbp8, Gm14418, Peg12, Hmcn2, Zfp125, Ric3, Mapre3, Zfp966, Cyp4a12a,
Gm21854, Penk, Kbtbd11, Peg3, Ctsk, Igf1, Ear2, Zfp582, Plekha6, Pls3, Gm12335, Gm9797, H2ac13, Rbm11, Arhgef26, Ccbe1, Csta1, Ddhd1, Sh2d1b1, Macroh2a2, Mal2, Rpl36a-ps1, Klra17, Hmgb1-ps2, Csta3,
Ces2c, Gm16148, Plxna4, H2ac18, Uchl1, Tdrkh, Serpinb6b, Gpr85, Lgr4, Ifi27l2a, Zfp82, Lmna, Mlph, Gm10330, Hsf4, Plau, Meis3, Zfp960, Slc39a2, Klf4, Ptms, Plcd1, Slc67a1, Commd10, Gm3055,
Tgfa, Zfp462, Col23a1, Dab2, Fgfr1, Trim47, Zfp1009, Tmem82, Kcnn3, Dok7, Fez1, Slc27a1, Rpl10-ps6, Mmp25, Plp2rt, Cd300lf, Ptk2, Ccnd1, Il7, Siglec1, Ush1c, Zscan18, Scamp5, Adra2c, Psd2,
Tmem98, Adamts1, Dsc2, Marco, Lmbr1, Sptbn2, AC149090.1, Ampd3, Gm5619, Sp140l2, Dnah6, Rasd2, Tmem215, Ptprs, Gm14421, 5730507C01Rik, 3830403N18Rik, Gm10778, Lix1, Cav1, Ccnd2, Ephx1, Trim2, Myrf, Npy,
Elavl2, Kcnc3, Pi15, Naip6, Ace, Rpp25, Gm5898, Fbl-ps2, Zfp467, Pdpn, Trp53i11, Spaca6, Ramp3, BC035947, Rhbdf1, Pik3r3, Acot2, Abhd3, Phf21b, Sulf2, Scel, Dennd2a, Tigit, Fam135a, BC021767,
Tchh, Pald1, Rnasel, Stfa2, Inppl1, Trnp1, Npdc1, Kctd6, Dgkq, Slc29a4, Pkp2, Sfmbt2, Iqsec3, Cftr, Glis2, Vangl1, Rxra, Neo1, Dusp23, Rgmb, Ankrd23, Lyplal1, Clec7a, Sox12, Fam181b,
Trim29, Mmp12, Prickle2, Rtl8b, Gm14410, Tcf7l2, Rbms3, Wtip, Lztfl1, Slc6a4, Klk1b11, Cacnb3, Kif21a, Cgn, H2bc24, 9030624G23Rik, Astn2, S100a4, Pisd-ps1, Scarf2, Nectin3, RP24-77E13.4, Orm2, Fam149a, Gm6882

Down-regulated or lower (250):
Gm28374, Clic4, Cep76, Tpx2, Lmo4, Rbm4, Ly6i, Rpl9-ps7, Gm18180, Gm12693, Arap2, Ctse, H4c8, C1qc, Gm12419, Kifc1, Ehd1, Hdac1, Ly6a2, C1qb, Nap1l4, Tprkb, Akt3, Tfdp2, Idi1,
Hoxb3, Rprd1b, Rpsa-ps10, Ms4a6b, Aacs, Gm7150, Foxp1, Tspyl3, Klhl23, Zfp760, Sptssa, Gm7862, Fam107a, Maob, Nup35, Pfkl, Ikbip, Cenpp, Slain1, Tgtp1, Cdkn2aip, Gm4767, Actr3-ps, Msl3l2, Mcpt1,
Bub1b, Tmem50b, Ubash3a, Stat4, Gm12366, Gm6543, Dock9, Rhobtb3, Ano7, Pira1, Mcpt2, Armcx4, Hoxa9, Fgfbp3, GM20671, Gabarapl2, Rnf43, Gm15428, Esr1, Pmvk, Adgrg7, Nbn, Ppme1, Snrnp35, Bnip3,
Or2v1, 1700025G04Rik, Top2a, Myo18b, Mef2c, Mad1l1, Ahcyl, Hspa2, Mrgpra2a, Pdcd4, Lbr, Slc16a3, Cenpq, Tdg, Gm6316, Ncoa7, Ly6c2, Gm12416, Sesn1, Dcp2, Ifih1, Gm9892, Cebpa, Ift22, Cst7,
Tmem171, Nsdhl, Lypd6b, Prdm5, Gm14148, Zfp385a, Jmjd7, Bloc1s3, Gm12435, Ppp1r13l, Pdk1, H2bc23, Slc26a9, Tpi1, Gm11847, C1qa, Ddit4, Hnmt, Clec2i, S2bpcox16, Vsir, Kif11, Osbpl3, Ttc3, Alg14,
Blmh, Rbbp4, Tpm3-rs7, Slc25a12, Chac2, Spc25, Msantd3, Cmah, Map2k5, Hoxa7, Cox6c2, F13a1, Impdh2-ps, Rdh11, Il12a, Glod4, Oosp1, Prnp, Psd3, Rbpms, Bcl11a, Egln3, Map7, Ero1b, Insig1,
Tut4, Trim59, Snx25, Phlpp2, Pclaf, Hp, Xk, Fcnb, Sord, Acss2, Hmgcs1, Nusap1, Clec12b, Ca2, Gm45140, Sell, Ednrb, Psmb11, Mnat1, AC182748.3, Cass4, Mefv, Cma1, Zfp968, Rpl14-ps1,
Lcn2, Rom1, Sox6, Aff3, St8sia1, Rad18, Chac1, Arl3, Vcp-rs, Ncoa4-ps, Decr1, Ly6c1, Tspan13, Ckap2l, Ccng2, Gpr65, Psma8, Scd2, Gm9081, Plac8, Rnf135, Ppm1k, Cyp51, Spn, Dnajc6,
Acss1, Tle1, Ncf2-rs, Gm20521, Eif3j1, Hsd17b11, Stard4, Ftl1-ps1, Nos2, Tmem229b, Megf9, Acaca, Gm4724, Ak4, Gm4045, Cdkn2c, Apoe, Tceal7, Ifi47, Ube2e3, Slc30a4, Mcpt4, Ankrd37, Abhd5, Il11ra3,
Psip1, Serinc3, 4930524J08Rik, Anp32e, Dcdc2b, Sc5d, Cd79a, Gpi-ps, Fcrlb, Ifi202b, Rps24-ps3, Cnp, Gm17040, Nphp4, Ripk2, Ptk7, Bcl2l13, Six1, Rps12l1, Ms4a4c, Stambp, Gm11839, Kdg4-ps1, Gm42814, Abi2

Set: Ledgf P75 Mll-Rearranged Leukemogenesis GSE104138 1
Study: GSE104138
